5-METHYLCHRYSENE
Homo sapiens, Enrichr library LINCS L1000 Chem Pert Consensus Sigs

Set type: genes differentially expressed after treatment with a drug or compound
Resource: https://maayanlab.cloud/sigcom-lincs/#/Download

Up-regulated or higher (248):
CAPRIN2, PCLO, KRT23, MAGEA3, STK17A, DKK1, SFRP1, TNFRSF21, SLC31A2, IFI44, VPS28, MRPL40, CPS1, HACD2, DNM1L, CAMK2N1, CTSA, P2RX5, CD22, BANK1, ITGAE, BCL11A, AMIGO2, COX5B, CXCL14,
ENPP2, EDN1, LGALS4, GPR37, AQP3, PRSS21, PIK3CA, TOX, MSLN, MDK, PDE2A, JADE2, CDKN3, NNMT, CELSR1, PSAT1, METTL18, MRPS16, NVL, CD79A, TNNT1, MMD, MEIS1, ADIRF, KIF20A,
OSBPL3, GRB7, NDE1, ALDOB, CLC, SLC38A1, TXN, BLNK, AKR1C3, SNAP25, TARBP1, F3, TFR2, LAMP5, BRD8, RGS4, CA11, TM4SF4, HSD11B2, ATP6V1H, RAPGEF5, CA2, GATM, RCN2, ADH5,
PCSK6, PRKAR2B, QRSL1, CHI3L1, CEACAM1, RGCC, TESC, PPP1R16B, KLK6, AKR1B10, TESK1, EFEMP1, SEZ6L2, APLP1, ARHGAP29, ORC1, POLE2, THY1, ATP2B2, FABP1, TRMT13, STAR, HPRT1, SOBP, ELOVL2,
CLIC5, CPT1A, SLPI, PCK2, PTPRK, ASS1, ARNT2, LAMA4, FXYD2, SCEL, FGFR2, DUSP12, COL1A2, STMN2, PTGDS, ZNF395, SST, EVI2A, LANCL1, CEACAM5, GPRC5B, CHN1, SYBU, MAST3, AK5,
CCNB2, PAX5, IGFBP2, CPE, IGF2BP3, KLK8, MALL, PCK1, FGFBP1, SLBP, NELL2, CSF2RB, PLEKHA1, CKS1B, MECOM, VEGFA, TRIB3, SLC16A1, PDE8A, NSG2, LPAR1, AUTS2, COL5A2, SEMA3A, PLXNA2,
MEIS2, NTRK2, COLEC11, SHB, PIK3C2B, VSNL1, SCG2, NEDD9, HMGCS1, C7, NRGN, INHBB, ELP1, PTGER3, CD40, EFNA5, MTUS1, GJA1, DAXX, ALOX5, RPP38, CTSV, CSRP2, ST6GALNAC5, PPP1R13B,
HOXB7, LEPROT, WT1, BPHL, RTN1, IARS2, HIGD1A, XCL1, RAMP3, SYT1, FXYD3, KLK10, MBOAT2, CA12, SMYD3, IGFBP5, KLK7, NT5E, PDCD10, CRELD2, TGFA, SERPINI1, LMO3, CALB1, MGP,
VWF, EMX2, RAB40B, LAMB1, CDH5, ATP6V1B1, ASAP2, PDZD2, S100P, SLIRP, CENPU, HTRA1, GPRC5A, GRB10, LMO2, IFT57, SEMA3F, POU2AF1, CES2, SLC12A2, CEMIP, ACOT13, TYMS, SERPINB5, PHLDA1,
PEG10, SGCE, SDC1, SCML1, CD19, NEFM, SERPINE2, ITGB3BP, TIMM9, EDN3, ABCC3, GABRE, MMP9, UQCRQ, CCL5, THBS1, NOS3, LOXL2, TFRC, PTGER4, DDX10, TMEM14A, NDUFB6

Down-regulated or lower (246):
PHB2, S100A11, GDPD5, PLAC8, ZSCAN18, ME1, SLC46A3, CTSZ, IL6ST, FABP7, CUX2, SLC15A2, MDFIC, RBM47, FHL1, DNAJC3, GDI2, CSDE1, AKAP7, TNC, GSPT2, DACH1, PTBP1, YME1L1, HSPB8,
TBC1D4, RXRA, CPVL, PROM1, SPINK2, NKX3-1, MLPH, CRHBP, PMP22, SMARCA2, CRISPLD2, AK1, TCN1, FBXO11, TENT5A, PXDC1, FGR, SLC25A6, TAF10, CXCL5, ZFAND5, CHRDL1, MAMLD1, SH3BP4, RAB11FIP1,
PIK3R1, TTC39A, SLC39A6, ANXA5, ADCY2, TSLIG3A, TUBB4B, E2F2, HLA-B, KAZN, TOX3, HMG20B, CDH2, AAMDC, ASPN, LUM, HLA-DQA1, MAGED1, CDH1, IL27RA, GPX3, OXA1L, HS3ST1, DAPK1, MPO,
RUFY3, SAMHD1, PPIF, SELL, NUCB2, TNNC1, NDRG2, ARCN1, RAB38, RASSF4, LSP1, CYP1A2, ANXA6, SELENOP, KCND3, OXTR, PHACTR2, ABCG2, CRYAB, TNFSF13, CD300A, ARMCX3, TFF1, IGFBP6, YBX1,
MYO5C, EMP3, IRF4, COPS7A, S100A7, ENO3, DHDDS, APOD, SORBS2, CD99, CELF2, NOTCH2, HSPA1A, ACKR3, KCNN2, SLC5A6, ALDH1A1, CCR2, ADA2, DSP, UGCG, SOAT1, RARRES2, CD36, SVIL,
LRRC15, ASCL1, MITF, STAG2, SYNE1, CCND2, KRT19, MSRB2, STK26, MS4A4A, HGF, PDZRN3, SLC2A3, FAM13A, TSC22D2, HIPK3, RPS4Y1, SPART, CSGALNACT1, CTSO, SNX7, QKI, PBX3, PAGE4, MBNL2,
WAC, TBX3, MTA1, MAP7, NCOR2, KCNJ16, PERP, LGR5, IL33R, SRPX, SERPINF1, MRPS2, ZEB2, LTBP3, NPEPL1, SORD, ATP6V1B2, ZBTB18, AP1S2, NKX2-1, PTER, PDZK1IP1, MYOT, ARMCX1, CTSS,
EGR2, G0S2, SLC19A2, DIXDC1, RRAGD, PDE4DIP, FHOD3, HLF, TIMP3, PTN, CORO1C, TSPYL5, YBX3, RBPMS, GRB14, CES1, SRC, EPB41L3, FMO2, RAD23B, LPL, IL6R, MBP, VCAN, SDCBP,
TRIP12, TMEM47, GSTT1, AR, SOX11, CALCA, USP9X, DCN, RARRES1, TSPAN4, HACD1, BHLHE41, RSF1, MMP3, NOTCH2NLA, EDNRB, EDEM3, SFRP4, ADO, ADGRG6, ATP10A, RIPOR2, CASP10, XPO7, FRY,
PAK1, TNIP1, KCTD14, BEX4, CFP, FXYD1, MYCL, EFHD2, AXL, HIP1, ENPP1, PHLDA2, IRX5, KCNS3, SRPRA, ST3GAL6, PLEKHB1, MFHAS1, EIF2AK3, BMI1, LGMN
